Organism: Homo sapiens
Source: Enrichr library LINCS L1000 Chem Pert
Set type: genes differentially expressed after treatment with a drug or compound
Resource: https://clue.io/

Up-regulated or higher (93):
- ADAMTS5 (ADAM metallopeptidase with thrombospondin type 1 motif 5)
- ADGRF5 (adhesion G protein-coupled receptor F5)
- AGR2 (anterior gradient 2, protein disulphide isomerase family member)
- ANKRD10 (ankyrin repeat domain 10)
- ANKRD36B (ankyrin repeat domain 36B)
- ARMCX1 (armadillo repeat containing X-linked 1)
- ATP9A (ATPase phospholipid transporting 9A)
- BTG1 (BTG anti-proliferation factor 1)
- BTG2 (BTG anti-proliferation factor 2)
- C14orf132 (chromosome 14 open reading frame 132)
- CASP7 (caspase 7)
- CCL8 (C-C motif chemokine ligand 8)
- CCNG2 (cyclin G2)
- CCPG1 (cell cycle progression 1)
- CD55 (CD55 molecule (Cromer blood group))
- CDKN1C (cyclin dependent kinase inhibitor 1C)
- CELF2 (CUGBP Elav-like family member 2)
- CHAC1 (ChaC glutathione specific gamma-glutamylcyclotransferase 1)
- CITED2 (Cbp/p300 interacting transactivator with ED-rich tail 2)
- COL9A2 (collagen type IX alpha 2 chain)
- CTSA (cathepsin A)
- DEPTOR (DEP domain containing MTOR interacting protein)
- DNAJB2 (DnaJ heat shock protein family (Hsp40) member B2)
- DST (dystonin)
- ERBB3 (erb-b2 receptor tyrosine kinase 3)
- ETV1 (ETS variant transcription factor 1)
- FOXO4 (forkhead box O4)
- GOLGA8A (golgin A8 family member A)
- GOLGA8B (golgin A8 family member B)
- GPX4 (glutathione peroxidase 4)
- GRAMD2B (GRAM domain containing 2B)
- GSN (gelsolin)
- GULP1 (GULP PTB domain containing engulfment adaptor 1)
- HDAC6 (histone deacetylase 6)
- HERC6 (HECT and RLD domain containing E3 ubiquitin protein ligase family member 6)
- HLA-DQA1 (major histocompatibility complex, class II, DQ alpha 1)
- HLA-E (major histocompatibility complex, class I, E)
- HOOK2 (hook microtubule tethering protein 2)
- HSD17B11 (hydroxysteroid 17-beta dehydrogenase 11)
- IDS (iduronate 2-sulfatase)
- IFI44L (interferon induced protein 44 like)
- IFI6 (interferon alpha inducible protein 6)
- IFIT1 (interferon induced protein with tetratricopeptide repeats 1)
- IGFBP1 (insulin like growth factor binding protein 1)
- IGKC (immunoglobulin kappa constant)
- IGKV1-5 (immunoglobulin kappa variable 1-5)
- ISG15 (ISG15 ubiquitin like modifier)
- KCNK1 (potassium two pore domain channel subfamily K member 1)
- LOC399491
- MINDY1 (MINDY lysine 48 deubiquitinase 1)
- MLPH (melanophilin)
- MVP (major vault protein)
- NAV2 (neuron navigator 2)
- NBPF10 (NBPF member 10)
- NOTCH2NLA (notch 2 N-terminal like A)
- NPIPA1 (nuclear pore complex interacting protein family member A1)
- NREP (neuronal regeneration related protein)
- NRIP1 (nuclear receptor interacting protein 1)
- NUPR1 (nuclear protein 1, transcriptional regulator)
- PAN2 (poly(A) specific ribonuclease subunit PAN2)
- PDCD4 (programmed cell death 4)
- PELI2 (pellino E3 ubiquitin protein ligase family member 2)
- PIK3IP1 (phosphoinositide-3-kinase interacting protein 1)
- PILRB (paired immunoglobin like type 2 receptor beta)
- PKD1P1 (polycystin 1, transient receptor potential channel interacting pseudogene 1)
- PLAC8 (placenta associated 8)
- PSMB8 (proteasome 20S subunit beta 8)
- RABGAP1L (RAB GTPase activating protein 1 like)
- RALGDS (ral guanine nucleotide dissociation stimulator)
- RAP1GAP (RAP1 GTPase activating protein)
- RASGRP1 (RAS guanyl releasing protein 1)
- RETREG1 (reticulophagy regulator 1)
- ROBO1 (roundabout guidance receptor 1)
- SECISBP2L (SECIS binding protein 2 like)
- SH3BGRL (SH3 domain binding glutamate rich protein like)
- SOX4 (SRY-box transcription factor 4)
- SPATA20 (spermatogenesis associated 20)
- SPINT1 (serine peptidase inhibitor, Kunitz type 1)
- SQSTM1 (sequestosome 1)
- SULT1A1 (sulfotransferase family 1A member 1)
- SYT17 (synaptotagmin 17)
- TCN1 (transcobalamin 1)
- TMC5 (transmembrane channel like 5)
- TNFSF10 (TNF superfamily member 10)
- TPP1 (tripeptidyl peptidase 1)
- TRIM2 (tripartite motif containing 2)
- TTC3 (tetratricopeptide repeat domain 3)
- TUBA1A (tubulin alpha 1a)
- WFDC2 (WAP four-disulfide core domain 2)
- WIPI1 (WD repeat domain, phosphoinositide interacting 1)
- YPEL5 (yippee like 5)
- ZNF91 (zinc finger protein 91)
- ZSCAN18 (zinc finger and SCAN domain containing 18)

Down-regulated or lower (58):
- ALDH1A3 (aldehyde dehydrogenase 1 family member A3)
- ATAD2 (ATPase family AAA domain containing 2)
- ATG3 (autophagy related 3)
- BPHL (biphenyl hydrolase like)
- CCNA2 (cyclin A2)
- CDC20 (cell division cycle 20)
- CDC25A (cell division cycle 25A)
- CDC6 (cell division cycle 6)
- CDK1 (cyclin dependent kinase 1)
- CENPU (centromere protein U)
- CHEK2 (checkpoint kinase 2)
- CKS1B (CDC28 protein kinase regulatory subunit 1B)
- CKS2 (CDC28 protein kinase regulatory subunit 2)
- DKK1 (dickkopf Wnt signaling pathway inhibitor 1)
- DTL (denticleless E3 ubiquitin protein ligase adapter)
- EFEMP1 (EGF-like fibulin extracellular matrix protein 1)
- EIF1AX (eukaryotic translation initiation factor 1A X-linked)
- EIF4G1 (eukaryotic translation initiation factor 4 gamma 1)
- FABP5 (fatty acid binding protein 5)
- FEN1 (flap structure-specific endonuclease 1)
- GINS1 (GINS complex subunit 1)
- GINS2 (GINS complex subunit 2)
- GLIPR1 (GLI pathogenesis related 1)
- GRWD1 (glutamate rich WD repeat containing 1)
- HK1 (hexokinase 1)
- HSPA8 (heat shock protein family A (Hsp70) member 8)
- HSPD1 (heat shock protein family D (Hsp60) member 1)
- ITGA6 (integrin subunit alpha 6)
- KCTD12 (potassium channel tetramerization domain containing 12)
- KRT5 (keratin 5)
- KRT81 (keratin 81)
- MAD2L1 (mitotic arrest deficient 2 like 1)
- MAL (mal, T cell differentiation protein (MAL blood group))
- MALL (mal, T cell differentiation protein like)
- MCM4 (minichromosome maintenance complex component 4)
- MCM5 (minichromosome maintenance complex component 5)
- MCM6 (minichromosome maintenance complex component 6)
- MELK (maternal embryonic leucine zipper kinase)
- NME1 (NME/NM23 nucleoside diphosphate kinase 1)
- NOP16 (NOP16 nucleolar protein)
- ODC1 (ornithine decarboxylase 1)
- PAICS (phosphoribosylaminoimidazole carboxylase and phosphoribosylaminoimidazolesuccinocarboxamide synthase)
- PBK (PDZ binding kinase)
- POLE2 (DNA polymerase epsilon 2, accessory subunit)
- PXMP2 (peroxisomal membrane protein 2)
- RANBP1 (RAN binding protein 1)
- RFC2 (replication factor C subunit 2)
- RFC3 (replication factor C subunit 3)
- S100A2 (S100 calcium binding protein A2)
- S100A8 (S100 calcium binding protein A8)
- S100A9 (S100 calcium binding protein A9)
- SRM (spermidine synthase)
- SUV39H1 (SUV39H1 histone lysine methyltransferase)
- TMX1 (thioredoxin related transmembrane protein 1)
- TRIP13 (thyroid hormone receptor interactor 13)
- TUBB2A (tubulin beta 2A class IIa)
- TUSC3 (tumor suppressor candidate 3)
- UTP18 (UTP18 small subunit processome component)

Gene list: LJP007 HT29 24H-GSK-1059615-10
